testosterone
Homo sapiens, DSigDB

Evidence: expression signature from Connectivity Map microarrays

Down in MCF7 cells (3):
- CFDP1 (chromatin remodeling protein CFDP1)
- CYP1A1 (cytochrome P450 family 1 subfamily A member 1)
- ZNF652 (zinc finger protein 652)

Up in MCF7 cells (2):
- ATF3 (activating transcription factor 3)
- EGR3 (early growth response 3)

Up in PC3 cells (3):
ATF3 OASL IFIT1
